Gene list: SARS-BatSRBD_72Hour_23935999_GSE47960
Species: Homo sapiens
Database: Harmonizome dataset GEO Signatures of Differentially Expressed Genes for Viral Infections
Study: GSE47960
Link: http://www.ncbi.nlm.nih.gov/geo/query/acc.cgi?acc=GSE47960
Set type: virus perturbation
Association: gene-virus associations by differential expression of gene following viral infection
Measurement: gene expression by microarray

Increased expression (300):
HLA-F, ABTB1, CCNL2, HLA-E, TAP1, IFI6, PRDM4, NMT1, TMEM140, PGGHG, SP110, CXCL9, UBQLNL, IRF9, DDX5, GTPBP2, IRF7, IFITM2, FASTK, OASL, SNHG12, ALS2CL, HCG4, NFKBIA, TAMM41,
YRDC, CPT1B, MPV17L2, METTL3, SHFL, SPTBN5, CLEC18B, TMC6, LUC7L, IFIT1, MATN1-AS1, ACAP3, FAM156A, USP41P, PARP12, MPP3, ADAR, USP18, SLC25A28, EIF2B1, UTP11, GMPR, HLA-B, TRIM25, MX1,
HCP5, FKBP7, MYD88, DHX58, CAPN3, CARD9, MSMO1, PSME1, POLR2H, EPSTI1, LOC440300, SCO2, ISG15, MIS12, TTC38, PPT2, TOR1B, STAT2, OAS3, STX16, TRIM41, PSME2, GTPBP1, BNIP2, DEGS1,
SRSF1, SLFN12, ASB7, IFITM1, PLSCR1, DDX17, PAN2, ENGASE, HLA-J, BCL2L13, TNFSF13, ADAM17, ST7-AS1, PHF11, ASH1L-AS1, BTN3A2, IFI44L, HES4, UIMC1, HERC2P2, RNF149, LIN7B, MIR29B2CHG, TRMT44, ANKRD23,
HLA-G, HS3ST1, KLHDC2, PMPCB, TRA2B, AOPEP, HLA-H, PAQR6, NLRC5, IFRD2, ZNF550, COPZ2, IFITM3, VPS9D1, MT2A, IFI35, FOS, ZNF692, IGLL1, PARP9, XAF1, S100A3, ERG, TDRD7, NEAT1,
HSPA5, SH3GLB2, PLIN5, UNC93B1, NSUN4, TMOD4, TCAF2, NDUFAF7, GBP5, SRSF6, ISG20, CYREN, USP35, UTP3, LOC100270746, NRBP2, RSAD2, GUSBP10, LYG1, IFIH1, PITPNB, HERC5, IFITM4P, RNF183, TBP,
HAS2, CABYR, DUSP1, HSH2D, ZFYVE26, OAS2, YJU2B, MSL1, HLA-C, JRK, NAA16, SLC15A3, TCAP, AVIL, TBCC, E2F4, CCT6A2P, LYSMD2, CD274, CENATAC, ACTRT3, ZC3H12A, HLA-A, CEMP1, CDPF1,
ITIH4, SRA1, ANAPC4, FER1L4, PGLYRP4, CROCCP2, MCL1, ZNF623, C19orf12, HLA-DMB, STAT1, IFIT3, INO80E, DIMT1, EMP1, MAMDC4, DTX3L, THBS3, UCKL1, APOL1, APOL2, NOP2, LDLR, ERVK13-1, ZNF175,
EIF2AK2, NUB1, ALG2, TBC1D3F, NCOA7, MST1, LOC728743, C1orf54, USP40, UBQLN3, LEAP2, PPP2R2A, NAGLU, GORASP2, IZUMO4, PIGM, PILRA, IFIT2, GBP4, MX2, UBE2L6, CLN3, PSMB9, GBP1, JMJD6,
OPTN, NUPR1, ARHGAP5-AS1, KIFC2, RNASEH1, CSRNP1, RRP7BP, RAP2C, RBM3, BTN3A3, TNFRSF25, NSUN5, ASNS, LOC100507217, NEURL2, MRPS9, ACCS, NBPF15, TSEN54, THEMIS2, TLR2, BATF2, PJVK, HERC6, EBLN2,
CATSPER3, VMP1, CWC25, RGL2, HES1, NMRK1, SECTM1, B3GNT2, DENR, MITD1, PTPN6, ENTR1, RNF114, LAP3, PEX14, PMAIP1, NSUN5P2, DDIT4, ESRP1, ELP3, ZBTB24, ADAM8, ZFP36, ACAD8, CEBPD,
RNF111, SRSF5, MED26, AHSA2P, CD55, HTR7, ERV3-2, SEC31B, PILRB, IFIT5, PARP14, MID2, ZC3HAV1, AKAP17A, ZNFX1, SLC6A14, SLC25A38, JMJD7-PLA2G4B, DEDD, TRIM69, MRPL46, PPFIA4, TMEM43, MMS19, CD47

Decreased expression (300):
ST13, ZNF554, NDUFB9, RFWD3, ARL8B, RB1CC1, MOB1A, ZNF667, ARIH1, RBM27, CAB39, LOC100287015, NIPBL, KLHL24, VTI1B, GXYLT1, TMED4, DDX6, RNF11, FBXO30, DFFA, ZNF79, ROCK1, MTMR6, HEBP2,
VAMP7, HSPA4, WWP1, ZNF800, LINC00115, ZBTB33, DNAJC22, HLTF, ADGRA3, GRK3, TMOD3, SLC35E3, HEATR5A, MAPK14, KIAA1191, NCOR1, ZDHHC2, POC1B, MTPN, UBE2Q2P1, PAWR, SNAP29, RNGTT, TTF1, BTBD7,
NOA1, TDP1, EXOC5, BTBD8, SEC11A, KPNA4, EIF4H, VMA21, FIP1L1, ITGAE, RGPD5, AGL, CCZ1B, ACTR10, UBXN4, SYNCRIP, CIB2, IGIP, CDK14, AIFM1, TCEA1, CUL5, ITGAV, DAP3, METTL2B,
RPS27A, ZNF93, UBL5, HAPSTR1, LARS1, USP48, RO60, MRPL47, PIAS2, KRABD5, HNRNPA3, HUS1, YPEL1, ZNF234, PPP2CB, JAK1, H3-3A, H4C12, NDUFA8, HEY1, RAB7A, PAFAH1B2, PPP2R5E, MRPL51, PSMA4,
RPS6KB2, ATP5PO, FCHO2, RIMKLA, THRAP3, CEP63, LOC283788, SOS2, HNF4G, AHCTF1, MOCS2, USP8, ZNF652, COPS3, FTL, SRP9, RANBP3, RBAK, PES1, MMACHC, RNF144B, HSPA8, PRDX6, TTC3, ZNF275,
HACD2, FNTA, BRAP, POMZP3, ZNF329, GNAQ, HTATSF1, CHML, PDE8B, STK4-DT, GOLM2, HMGB1, CHCHD5, TALDO1, RNF130, MIA2, EED, RTTN, RAB40B, ARL17B, IL13RA1, RAB11FIP2, STRAP, MAN1A2, CNDP2,
EIF3D, ACOX1, LGALS3, PA2G4, DDB1, ANO6, TUBA1B, PHTF2, DNAJC3-DT, RAB4A, RECK, RP9, CSTF2T, AFG2B, ZBTB10, VGLL3, PTEN, COX6C, RTN3, NBPF9, ARPC5L, RBIS, REST, KLHL5, ZNF454,
SMARCE1, NBPF10, HAUS1, GAS2L3, ANKRD13C, ERC1, BNIP3L, DSTN, PPP1R2, UQCRB, LRRC57, RBM25, PANK3, VGLL2, CDKN1B, SCAF11, PLAAT3, ZC3H7A, UQCRFS1, DAZAP2, NDUFAF1, PHF3, PPP1R16B, TNPO3, FAM91A1,
RIOX1, TRIP12, LOC389705, UBE2B, SPAST, TWF1, ZFX, EFL1, FNIP1, MRPS5, TCF12, SEPTIN7, KIF16B, CCDC110, CYFIP2, TERF1, KLHL8, TOR1AIP2, GNPTAB, DBT, UBE2G2, LARP4, TCEAL5, PRKD1, ANP32B,
FZD3, LOC284837, ZDHHC24, H3C1, ZC3H6, MAN1B1, UBR1, LOC644656, SPAG7, AKIRIN1, CASK, ZFAND6, LARP6, HSPA4L, LIMCH1, LRBA, ACYP2, POLH, ZFYVE9, ZNF148, GABPB1-AS1, TCEAL3, SYNC, NOTCH2NLA, METTL9,
LDAF1, ZRANB3, REXO4, YBX1, MYO6, SCARB1, OSGIN2, ACTR3, AGPS, ALDH5A1, TMED8, NBEAL1, BROX, RBFOX2, FDX1, ZNF575, FAM215A, SLC60A2, LINGO1, ARHGAP5, NMNAT1, ZNF654, RBM12B, CHORDC1, MYO5B,
AFF4, ATPSCKMT, BCOR, TRA2A, GNG12, KDM4A, NUDT9, TBL1XR1, LNPK, WBP1L, HSP90AB1, CLN8, TIGD6, LOC100133050, ARB2A, AGFG1, WAPL, DNAH14, ELOC, RSRC1, DNAJC15, POLR1G, CBX1, LOC100506990, CREB3
